Gene set: SARS-BatSRBD_24Hour_23935999_GSE47960
Species: Homo sapiens
Database: Harmonizome dataset GEO Signatures of Differentially Expressed Genes for Viral Infections
Study: GSE47960
Link: http://www.ncbi.nlm.nih.gov/geo/query/acc.cgi?acc=GSE47960
Set type: virus perturbation
Association: gene-virus associations by differential expression of gene following viral infection
Measurement: gene expression by microarray

Increased expression (300):
IER3, DMTF1, CLTA, SMIM10L2B, ARID4B, CCNL1, CMTM8, XPO6, NOL3, PURB, PACSIN1, TCFL5, TTC32, ETV3, SLC29A2, CACTIN, SMARCA5, CDC42BPB, ACY3, SS18L1, CXCL16, PPP1R35, CCDC6, ARIH2, UPRT,
BAG3, ABCC10, CCNL2, CLN8, SEC13, TRIB2, ZSWIM6, TRIM66, ITPRIPL2, ENGASE, PTGES, METTL13, AGAP3, NCOA7, ZNF532, PIM3, HEBP1, AKIRIN2, GABRE, HID1, HES1, FXYD6, TMEM198B, MTDH, ROBO3,
COL23A1, PGGHG, EIF2AK3, RNF114, CERT1, BCL3, FAM89B, ANO7, MAP3K7, OLFM2, LIN7B, LOC100507140, C1RL, EMC8, LOC100506031, AKAP8, NUFIP2, PRKY, AEBP2, TSNARE1, FAIM2, TICAM1, MED26, SMAD1, HS3ST1,
VMP1, ZNF707, TMEM109, ANTXR1, ZNF217, GABBR1, SNORA70, EHF, ZFP36L1, PLCH2, UBAP1, ECHS1, ATG4B, NUP50, STAT6, CD55, IGF2R, SLC38A10, FOSL2, MAEA, EVI5L, PDP1, NISCH, LAT, POMGNT1,
NDUFB2-AS1, HCN3, MTG1, COX14, ZMYM2, TNFRSF25, IGFLR1, DEAF1, FZD2, EBLN2, TEPSIN, STOML1, CAPN8, LOC284837, UQCRFS1, LAMP2, NIBAN1, SEC61A2, MTA3, ZNF610, PGBD2, RNF44, ANO9, MPV17L2, APBB3,
GPSM3, CPSF4, PRPSAP1, FBLIM1, TRIM62, IP6K3, TSEN34, LINC01963, SNAP47, MSANTD2, CHAF1A, ZFYVE27, CDC42EP4, HEXIM1, MYBPC3, TAB2, ATG16L2, HIC2, HP1BP3, ATP6V0CP3, MUC3A, CLCN6, PUS7, RCHY1, SOFU1,
MATCAP1, ITGA7, FOXK1, SYT17, BSDC1, ST7-AS1, RRP7BP, D2HGDH, SLC17A9, EGFL7, ZBED1, TERF1, BBC3, ARF1, ADAMTS13, CXCL2, UBE2I, QRICH1, CBLL1, TBC1D9B, NLGN2, HNRNPH1, ZFAT, ZC3HAV1, EXOC3,
PPP3CB, SCRIB, ZSWIM5, ILKAP, P3H1, H3-3A, DCUN1D2, SLC25A32, AP5S1, HGS, TTC28, BHLHE40, ZNF133, ZNF646, DUSP12, GPBAR1, CCDC149, DUSP16, KIAA0513, ATOSB, ZNF710, NR1D1, SYNJ1, PNKD, HUS1B,
TMEM8B, MIR29B2CHG, TRA2B, LCE2C, DTNB, CARD6, CARD19, RCN1, PDIK1L, LDOC1, CTNNBIP1, CRYBB2, GPRASP2, NECTIN2, DENR, LOC100508226, ARID5A, NPEPPS, EYA2, ROBO4, MAP7D1, KCNAB2, KDSR, RHPN1, NEAT1,
DOK3, PCGF3, CAAP1, HSFX1, DDIT4, SRSF6, C8ORF60, JMJD7-PLA2G4B, ALOX5, PLOD1, UBE3A, TEF, NMT1, BORCS6, MADD, LRP5, NPEPL1, SLC39A13, ITPR3, FBXO42, PXK, SLC1A7, ZNF550, LYSMD1, DEFB129,
CDC25B, HERC2P2, ALG12, EIF4EBP2, ANKRD13B, HSF4, VPS9D1, CHML, ARAP3, SRFBP1, GIGYF1, SNHG12, IGLL1, TMEM132A, SEMA4B, SPNS2, COL18A1, PTPRCAP, DEPDC5, PPP2R5B, ZNF274, LCN2, SLC75A1, CPT1B, NPDC1,
PIM1, ACADVL, HNRNPD, NEURL4, NPTXR, SLC6A14, SYNGR2, SLC29A3, DUOX2, JMY, RAB24, ALS2CL, XPO1, IFRD1, LOC389906, SLC16A3, RAD9A, CNN2, EEF1AKMT3, BMF, ARL16, INF2, LINC00342, DKFZP434F142, BANK1

Decreased expression (300):
CSTF1, INTS4, C10orf67, LRRC37B, DDX3X, CMC1, FAM76A, ATRAID, CFAP144P1, SEPSECS, MTX2, BUD13, RPS6KC1, PHTF2, SLC30A9, LRRC57, ERH, CCDC127, RAD17, SLC25A13, GSTP1, GEMIN8, LDAH, EPM2AIP1, EXOC5,
POLR3B, DDX21, MRPL43, OR7E24, MOSPD2, MCFD2, SPRTN, TIMM50, HPX, GOSR2, FMO4, VAMP3, TMEM70, SRPK2, ISCA2, PRDX6, LOC100288911, ZNF35, C5orf22, HLA-DRB4, CTNNBL1, ZFP37, GNPNAT1, COPS3, CCDC144A,
RNF20, FANCM, MFAP3, PAFAH1B2, EXD2, ENTPD7, ZNF473, PEX11B, ZNF436-AS1, SUPT16H, UBN2, TUBA1A, PRDX4, NEBL, ATL3, IRF6, CDKAL1, ZNF37A, NFATC3, RPA2, SERTAD4-AS1, LOC100506797, MPC1, PCF11, FASTKD2,
FBXO33, AP1G1, MTM1, SENP7, SF3A3, AGMAT, EEF1A1, ZNF627, VAPA, MED14, VIPAS39, COPB1, EEF1AKMT1, RNF8, LANCL1, DPY19L1, WFDC6, NT5DC1, SNHG7, VPS35L, BTBD3, ATP6V1C1, OR7E156P, SRBD1, POC1A,
YWHAE, DMXL2, VPS41, HPS3, IMMP1L, CEP57, CD164, FANCI, ANKRA2, HNRNPK, PALMD, SBNO1, MOB1A, FAM8A1, ZNF445, LOC100289230, COQ5, KPNA3, TENT2, ZNF780A, DERL1, PSMC1, CWF19L1, OBI1, HAUS2,
ME2, STEEP1, ATXN3, SERPINB2, RWDD4, PRDX5, ZNF2, GBA1LP, LOC728613, RSPRY1, ITGB1BP1, EFCAB11, ZNF215, PBX3, NIPSNAP2, RNF113A, MEP1A, ARL5A, ANKRD13A, MRPL58, NRAS, SECISBP2, DDX24, STAM, ARB2A,
QRSL1, LOC100128775, ANKRD28, NGLY1, CADM1, WASHC5, CNOT7, MRPS5, PPP6R3, ROPN1, ZNF268, TUBA1C, NSUN6, HSP90B1, SAP30L, NRDC, PREPL, ANAPC5, SLC25A52, PNP, PDCD6IP, DUSP19, CBY1, KRCC1, NSDHL,
NAA16, BLM, MRPS35, MIS18BP1, PEX12, CNTLN, ZNF410, TTC27, PHIP, SFT2D2, C11orf52, LOC644656, PIK3C3, SPAG16, TNFRSF9, ACVR2A, TXLNG, NEK1, ALG10, TSLIG3A, NIP7, H2BC26, REV3L, MRM3, NCKAP5,
MCMDC2, CEP295, RASAL2, UBXN2B, LOC284242, ZNF19, DOCK7, SNX7, GEMIN2, MEIG1, UBR7, TRPM7, TP53AIP1, TENT4B, ADGRF1, CNOT10, UEVLD, TIMM22, CYCS, NUP205, MAPK10, NUP133, IRAK4, DOCK8-AS1, EED,
CMC4, CHD1L, MON2, NAF1, RANBP2, LOC100128398, CCDC86, HACL1, COCH, RNASEH1, PSMD1, TRAPPC8, OGT, PRPF38A, DBI, VPS8, PLAC8, TMEM186, RLIM, RORA, CLIP1, TRIP12, LSG1, SLC20A2, SRSF7,
JAK2, NMT2, YIPF4, MYCBP, G3BP2, EMB, RPL36AP40, C14orf119, CRLS1, PRMT7, ACTR3BP2, AIG1, PABIR1, OGFOD1, STIL, UTP18, CCDC89, BECN1, IFTAP, POLA1, LOC81691, ZNF197, C11orf71, ARHGEF28, EIF2B2,
ZNF57, PIK3R4, TESMIN, FANCL, POLR1C, FNTA, GTF2H3, GDAP1, DYNC1I2, RPL23AP82, H2BC17, ARPP19, AP5M1, HNRNPF, MDP1, YEATS4, SEC22B, CSNK2A1, STYXL1, ABCB10, HTATIP2, RRM1, ARL5B, SCLT1, ZNRF2
